Organism: Homo sapiens
Source: Enrichr library L1000 Kinase and GPCR Perturbations
Set type: genes differentially expressed after knockdown, knockout, mutation or overexpression of the named gene
Resource: https://clue.io/

Up-regulated or higher (300):
PXDN, RANBP10, MYO15A, PPARD, TYW2, MKS1, SMC3, VPS13B, TNN, LHX1, DPY19L1P1, PRPF31, DDR1-DT, TMEM209, ZFTRAF1, TFPT, PAK6, TLL2, ZNF668, OR12D2, SLC4A5, CCN2, TNFRSF25, LAT2, EPOR,
RGS6, KPTN, GRIK5, TUT1, SCAND2P, GLP2R, DPF3, ST20, BIN3-IT1, ADCYAP1R1, OR7C2, CCNK, LOC100288594, CCDC85B, ZNF814, LOC440792, IMPACT, LOC647070, SUZ12, PTPRJ, RETSAT, PCDHA5, OR1F1, GRTP1, CDK2,
TAGLN, CDKAL1, DHX29, GLE1, LRCH1, ZNF8, LAMTOR2, BCL2, LRRN2, FGF23, SBNO1, RPS2P45, RRN3P1, GGA1, KIF20B, ANKMY1, IGHMBP2, ZNF821, CFAP46, VPS41, ZNF696, TBCCD1, LOC100131510, GON4L, SIRT4,
SLC66A3, BAG5, TK2, IGHG1, RTEL1, SLC22A13, CLOCK, WIF1, C22orf46P, EML3, CIITA, RAPGEF3, PIK3R3, CASR, CHST8, CAPN10, PIWIL2, KCNQ3, EXOSC4, KIF3C, SNX29, CCDC134, GIPR, MPV17, POU2F2,
ZNF224, LOC100130331, CFAP74, FGF18, CYP2R1, PCNX2, IRS4, SPI1, OR7C1, TAPT1, HCG9, RFTN1, SNRNP35, KLHL20, UNC93A, FAM182A, PFDN6, LCOR, SUOX, TUBA8, ADAM18, HTR1A, TRPV5, STEAP1, ZFR,
KAZALD1, DALRD3, DNAJC4, FAM168A, FKBP6, ZBTB14, TAAR2, KRTAP2-4, MAST1, MINAR1, OSBPL10, ZSCAN32, HFE, NSD1, NTN3, ETV1, WNT7A, MSH4, LOC730227, ORAI2, ASCL3, SRGAP3, MTRF1L, GPR32, THRA,
ID2B, AKAP13, ZNF180, AGAP2, CDKL2, CEP72, MED9, HCG4B, TEDC2, RPUSD2, LPL, ADAM20, PAK1, SLC39A9, TSHB, ZNF444, TAOK3, ZIC4, ALDOC, HUS1, TBX21, UBE2D2, ZFR2, BTG4, ADGRE1,
KCNC3, ASIC4, CAMKMT, KRT38, GRM6, SNHG14, SHARPIN, PSMD9, GRIN2C, RND3, ZBP1, VDR, TBC1D22A, ATAD5, PI4K2A, SLC4A8, TAS2R14, AQP7, CLDN16, CEP290, SMAD6, GADD45GIP1, ZNF493, RUNX2, PDE6D,
MADD, CYTH2, DSCR4, ULBP1, SUGP1, RLBP1, PDE6B, ZFP64, NEK1, ANKH, RAPGEF1, TBX2, KRT84, FZD8, GPR15, USP6NL, TSHZ2, LOC441601, CSTA, RBMXL2, MSH3, VRK3, DNPH1, WDR25, CPLANE2,
ACBD4, CDH20, ZNF75D, HIF1AN, OR5I1, SIX5, HLCS, PLA2R1, UBXN2B, NRF1, NPHP4, NFKBIL1, ZNF222, FARS2, GPRIN2, RALGPS1, C6orf47, TSR3, ABCD4, ESRRA, CNTLN, SIPA1L1, TAF7L, RETREG2, MED31,
LINC01711, RAB11FIP1, LAMA1, ADPRH, ATG3, TFF1, RAB7A, PROZ, DOCK6, AHI1, TUBGCP2, GPR45, OPRD1, BCO1, RAB33B, ROM1, C5AR2, BTN2A3P, TINF2, PSG11, VN1R1, PDE7B, BBS9, AGR2, JAK3,
PTEN, SLC35F2, CELSR1, ID2, FAM204A, MRPL41, GRK4, TTLL5, OR7A17, EPB41L5, ACADVL, CEP97, NDUFB7, TTLL1, KCNH4, B9D2, ZC3H7B, IBA57, FOXA2, PFN1, LOC100506162, FMO2, CLCN2, PIWIL1, FAM66D

Down-regulated or lower (300):
RPLP1, PCDHA2, RPS12, SMURF1, CDC14A, CDX4, RPL10, ARMC7, RPS18, USP49, RARB, RPL18, APBA1, KCNN1, KLHL36, JAK2, CRYBB2P1, SLITRK2, ZNF771, BLVRA, F11, ASIC3, RPS23, BRF2, TDG,
GDF15, CTDSPL, PPIB, LNPEP, HABP4, CPLANE1, PPY2P, AKAP8L, TRMO, ABCD1, MYO1C, N4BP2L1, ATXN2L, DDX56, FBXL8, CTRC, DDX18, DCTN1, VPS13A, VAPB, ODR4, LOC100130354, YAF2, CPA2, CCN1,
SMAD4, PDCD2, RPL41, STARD3, CACNB1, PCYT1A, TRBV10-2, CDKL5, RIF1, AAAS, KLF15, TECTA, TOE1, RPS20, RPS4X, EIF2B3, CDK16, QPCTL, PCBD1, RPL30, BRCA2, NFYC, XYLB, NCBP1, CCNT2,
MOB4, TACR1, SLC5A5, LILRP2, CABP1, PITPNB, ZNF221, OGFR, PSMB1, ETV7, SCMH1, LLGL1, EMC1, ZNF35, IFNB1, CREBBP, COPS3, PHF8, EEF1G, WNT8B, RUSF1, RPS24, LARGE1, PYGO1, BTBD7,
CRYBA1, PRPF3, RPL7, TDRD1, KLHL22, STK38, AFF3, AGFG1, MORF4L2, B4GALT2, LIG4, CYTH3, NCLN, THAP9, RPS3A, CTRB2, OTOF, RPL23A, FNTA, IFITM3, DNM1L, DPYSL4, CTRL, MAST2, FLJ13224,
MCM3AP, UCP3, ANXA2P3, TRIT1, POLG, ARHGAP1, KAT8, EEF1A1, INF2, MRM1, HLA-DOA, OTUD4, TTC19, ARG2, LOC100507164, SCN5A, CDC40, SETDB1, LINS1, FSTL4, USP24, NOP56, TTC4, P2RX3, SENP3,
TRIM33, VPS28, DDX31, ZNF442, ARHGEF5, RPS27, PITX3, RPL34, GPR22, GUCY2F, RPL9, BTC, GUF1, TNK1, RECQL5, CSF2RA, LRRC75B, H2BC15, ARIH1, LRIT1, RPL7A, PDE1C, AKAP6, STAM2, ERP44,
TM2D1, PPIL2, KRTAP5-9, MED18, TBX6, CDC25A, EMILIN2, CBX8, H2AX, CELA2A, PIAS1, C1orf50, GOSR2, P2RX6, WDR62, PNLIP, TOP3A, ABCA11P, PNLIPRP1, DDAH1, BAIAP2, SAMD4A, PPIA, TUBA1A, RPS13,
NEUROD4, STX2, H4C6, DBNDD1, PLA2G2E, REG1CP, UTP11, CBLB, RPS15, RPL19, NOL6, RPL32, EXO5, MON1B, NAA35, ARSD, PPP2CB, TMEM222, PDHX, RPL27, BCORL1, WIZ, MAT2A, ORC5, INPP4A,
RPL21, GINS2, RIPOR1, DPH2, ETV3, STAMBP, SZT2, GPR50, PAX9, PSG1, CHRNB4, SYDE1, URB1, EDC3, TSPAN2, GTF3C3, INHA, WDR77, GUCY2D, PCNA, HTT, RBM26, ADCY9, RAI14, UBAP2L,
SRF, SLC35A2, ADRB1, TPM1, GEMIN4, PEAK1, OSBPL2, OBP2A, MOGS, EXOC6B, EXOG, F2RL3, SGF29, TPT1, MYEF2, BMP10, HUWE1, PDE12, GORASP2, MED8, PNPLA2, GAPDH, C10orf88, HRH3, ANAPC10,
OR2H2, PCNX1, GAGE1, FKBP4, POFUT2, DCAF15, KREMEN2, RAP1GDS1, MAL, MAP2K4, MAP3K10, LTK, MTHFR, RPLP0, MATN1, DNAJA3, MON2, RPS10, RPSA, MAP3K3, RPL39, PGM5, GRM8, GPR75, NAGLU

Gene list: SIK1 knockdown 96h HA1E
